ANP32E
Homo sapiens, Harmonizome dataset LINCS L1000 CMAP CRISPR Knockout Consensus Signatures

acidic (leucine-rich) nuclear phosphoprotein 32 family, member E.  (NCBI Entrez Gene Database, 81611)

Link: https://ncbi.nlm.nih.gov/gene/81611
Set type: gene perturbation
Association: gene-gene associations by differential expression of gene A following perturbation of gene B
Measurement: gene expression by L1000 assay

Increased expression (250):
RGCC, TUBB6, PDGFC, CXCL2, SSBP2, CNPY3, PHLDA1, ALDH5A1, LGALS3, CD44, SPOCK2, SERPINA1, LSM5, CD3D, CXADR, NELL2, SLC6A14, LGALS13, TMEM14B, PCLAF, CFI, KRT23, SLC22A4, GPM6A, GRB7,
FGFR3, HACD3, NES, EIF1AY, RRAS2, MYBL1, SCGB1A1, PKIA, LAPTM4B, NEBL, CPOX, RRM2, TMEM158, IFITM3, MAT2B, ARHGDIB, MAD2L1, PECR, TEAD4, NUSAP1, MSLN, CD9, CCL20, CETN2, SPARC,
TPM4, CEMIP, TM4SF1, HOPX, IFITM1, NRGN, EAPP, ATAD2, SLC34A2, MT1F, EVI2A, LBH, VBP1, DHCR24, MCM2, RSL24D1, SFTPB, PEX2, FSD1, MT1E, RUBCNL, NPM3, CD48, MT1HL1, DCK,
PTPRZ1, ADORA2B, CCNC, LMNB1, MNAT1, CEP15, RCN2, BIRC5, MUC16, TYMS, PODXL, SPTSSA, FABP7, CLDND1, CSRP3, ARID4A, ANOS1, HBD, MRPL13, CHI3L2, CNTN1, RPA3, MMP1, PDZK1IP1, CDCA4,
HILPDA, H2AZ2, WNT5A, SORL1, DPYSL3, FZD6, SERPINI1, LYPD1, GINS2, GGH, TCEAL1, LTB, EEF1E1, TXNDC9, TMX1, PSMD10, CXCL3, ADO, BEX1, SV2A, SELENOP, PRDX2, RAD51C, PLPBP, ERH,
LPAR6, PTPRN2, CRYBG1, CLU, RPIA, MT2A, TMEM45A, KIF20A, PDCD10, TSPAN5, RBX1, HMGB2, ADM, LY96, KCTD12, MXRA7, STK17A, CCDC47, BBOX1, RCBTB2, MAMLD1, MSMO1, CAV2, PPBP, DHFR,
TUBA1A, GMFG, GTPBP8, NTRK2, EIF3E, SUMO3, CCNA2, IMPDH2, MS4A1, NREP, TM2D3, FAM3C, STMN1, SELENOT, F2R, SLC6A8, MT1H, DEK, PI3, CLIC5, MREG, CCNF, BANK1, DSCC1, SLC35A3,
CSPG5, SIVA1, TK1, SFTPC, DUOX2, ICAM2, BHLHE41, ENO2, CPB1, MCM5, SLC4A1, MZB1, DDX11, CYP1A1, SLC39A8, GNLY, ADRA2A, RBM3, CDC42EP3, RAD54B, KRT6A, FGF13, AHSP, EPAS1, HMGN1,
SNRPG, REEP5, RPS4Y1, PSMA2, FZD5, SLC3A1, SNX10, THY1, BCAT2, SDHD, KPNA3, MTERF3, KLRB1, KIFC1, UST, PFDN4, GYPC, LST1, DNAJC15, PTPN22, CHN1, GTF3A, DAZAP2, SLC2A4RG, DENND2D,
LRIG1, AQP3, MAL, OXCT1, COL6A1, REG1B, RANBP1, HADHA, WT1, COL1A2, PSMA6, RPS17, SCEL, CD52, GABRE, ALAS2, RASGRP1, POLE2, CXCL8, EGR2, SIRT3, TREM1, MATR3, ORC4, EPB42

Decreased expression (250):
ALDH1A1, MFAP5, AGR2, TCN1, AKR1B10, TFF1, GULP1, C1S, PTGIS, PLA2G2A, ANO1, SCGB2A2, HMGCS2, FBLN1, PDGFRL, HSPA1A, AKR1C2, HSPB1, PENK, SLC26A2, LGALS3BP, ANK2, SERPINB5, ABCA8, SPINK1,
RFX5, TOX3, HSPB8, IFI27, ADH1B, DCN, KIF14, ISLR, ACADVL, CFH, PDGFD, KRT14, PSCA, HSD17B2, KRT7, CXCL10, FBLN2, BTBD3, FABP4, PPARG, AKR1C1, MBL2, COL14A1, IGFBP6, IRS2,
ZNF423, FMOD, S100P, OPN3, GLA, ITGA6, LAMB1, CHAC1, LYN, SIK1, GAREM1, CRISPLD2, CNN1, SFRP1, MTUS1, ATP1B1, IER5, DEPTOR, CTSK, TENT5A, SFRP4, ROR1, MAP7, GNA11, HTATIP2,
NIT1, MX1, STAT1, GALNT2, TLE4, ENAH, COL4A5, CFD, SYNM, PRSS3, HSPA6, IGFBP4, LYST, ADAR, KLF2, CTTN, PDE10A, JUNB, AEBP1, NDUFV1, ARHGEF2, SCGB1D2, CRABP1, CEP350, BTG1,
GCNT3, LAMA2, LIMCH1, RABGAP1L, AMIGO2, MIA, HEATR1, C1R, CILP, OGN, IGF1, SERPING1, FGL2, GAS6, GOLGA8A, FBN1, CEBPB, FNDC3B, RABAC1, PIR, TST, CDC16, SPINT2, UBR4, TFPI2,
ANKRD11, AZGP1, HES1, PERP, TSPO, KCNK1, TP53BP2, LGR5, RRAGC, HPGD, MAF, SQSTM1, SETBP1, CEACAM1, MFAP4, PNKP, MITF, CCL8, SORBS2, MGLL, ETFB, CLEC3B, TGFBI, MAGEA3, SCPEP1,
FGB, KLF4, ASPN, NDUFS2, GRB14, AREG, IRF6, EPB41L3, GPX2, THBS4, FTH1, TSPYL5, CHMP2A, STAT6, COMP, SORBS1, NRCAM, HSPA2, H2BC12, GAL, RHOD, SLC18A1, MOCOS, FAM117A, TAP1,
WASL, FBLN5, MEOX2, TAX1BP3, ZC3H11A, ITGB5, IL1R2, RTN3, MLXIP, GREM1, SLC12A2, COL4A6, ATF6, EIF5A, IFI6, SLC2A6, CHGB, KIF1A, PTER, TGM2, CALCOCO2, PLTP, TRRAP, VPS45, ADGRE5,
ECM2, ASPA, KLHL24, INSR, PLPP3, SPON2, ISL1, SNAI2, TPD52L1, MBOAT7, RBM47, SEMA3C, ST3GAL5, RPRD2, CHP1, GSTK1, LIPG, CXCL9, GOLM1, FSTL3, TRIP6, DCUN1D4, ANKRD10, TRAPPC3, INSM1,
ATP2B4, RGS16, ALDH2, CLGN, PRSS23, CLTB, MPDZ, CX3CR1, DES, OMD, NDUFS8, LTBR, SRPX, LONP2, AK1, KIAA0930, CCN5, CDKN1A, CPT1A, PPFIA1, NEAT1, DNAJB2, INHBA, FH, GBA1LP
